Organism: Homo sapiens
Source: Harmonizome dataset CMAP Signatures of Differentially Expressed Genes for Small Molecules
Set type: small molecule perturbation
Association: gene-small molecule associations by differential expression of gene following small molecule perturbation
Measurement: gene expression by microarray

Increased expression (98):
- TAT (tyrosine aminotransferase)
- RREB1 (ras responsive element binding protein 1)
- IDUA (alpha-L-iduronidase)
- TMOD1 (tropomodulin 1)
- CPD (carboxypeptidase D)
- PCSK6 (proprotein convertase subtilisin/kexin type 6)
- MRPL41 (mitochondrial ribosomal protein L41)
- OMD (osteomodulin)
- SLC7A9 (solute carrier family 7 member 9)
- OAS2 (2'-5'-oligoadenylate synthetase 2)
- CLBA1 (clathrin binding box of aftiphilin containing 1)
- ADAM5 (ADAM metallopeptidase domain 5 (pseudogene))
- SERPINA1 (serpin family A member 1)
- ALK (ALK receptor tyrosine kinase)
- RS1 (retinoschisin 1)
- GPR3 (G protein-coupled receptor 3)
- HBS1L (HBS1 like translational GTPase)
- PSG1 (pregnancy specific beta-1-glycoprotein 1)
- PBXIP1 (PBX homeobox interacting protein 1)
- SRCAP (Snf2 related CREBBP activator protein)
- HSF1 (heat shock transcription factor 1)
- SSBP3 (single stranded DNA binding protein 3)
- BIRC3 (baculoviral IAP repeat containing 3)
- TDRKH (tudor and KH domain containing)
- PKD2L2 (polycystin 2 like 2, transient receptor potential cation channel)
- IGFBP5 (insulin like growth factor binding protein 5)
- GPC1 (glypican 1)
- GARRE1 (granule associated Rac and RHOG effector 1)
- RANBP3 (RAN binding protein 3)
- GPD2 (glycerol-3-phosphate dehydrogenase 2)
- NPTXR (neuronal pentraxin receptor)
- HLA-DRB6 (major histocompatibility complex, class II, DR beta 6 (pseudogene))
- NDUFB7 (NADH:ubiquinone oxidoreductase subunit B7)
- ENTREP1 (endosomal transmembrane epsin interactor 1)
- MAPRE3 (microtubule associated protein RP/EB family member 3)
- DMPK (DM1 protein kinase)
- PLAU (plasminogen activator, urokinase)
- SCN11A (sodium voltage-gated channel alpha subunit 11)
- HDAC7 (histone deacetylase 7)
- TRIP11 (thyroid hormone receptor interactor 11)
- PLK4 (polo like kinase 4)
- RUNDC3A (RUN domain containing 3A)
- PDE4DIP (phosphodiesterase 4D interacting protein)
- CPED1 (cadherin like and PC-esterase domain containing 1)
- CTAGE1 (cutaneous T cell lymphoma-associated antigen 1)
- BMP2K (BMP2 inducible kinase)
- CD3D (CD3 delta subunit of T-cell receptor complex)
- ZFP36L1 (ZFP36 like 1 zinc finger CCCH-type)
- PTGER2 (prostaglandin E receptor 2)
- CCHCR1 (coiled-coil alpha-helical rod protein 1)
- KCNH2 (potassium voltage-gated channel subfamily H member 2)
- HSPA1L (heat shock protein family A (Hsp70) member 1 like)
- PDLIM3 (PDZ and LIM domain 3)
- FCN2 (ficolin 2)
- TRIM3 (tripartite motif containing 3)
- ATF7IP (activating transcription factor 7 interacting protein)
- LSM14B (LSM family member 14B)
- BCL2L10 (BCL2 like 10)
- ACVR1B (activin A receptor type 1B)
- ITGB3 (integrin subunit beta 3)
- ICAM1 (intercellular adhesion molecule 1)
- LRCH1 (leucine rich repeats and calponin homology domain containing 1)
- HIVEP3 (HIVEP zinc finger 3)
- KRT19P2 (keratin 19 pseudogene 2)
- FLJ11292
- SIX2 (SIX homeobox 2)
- ERN2 (endoplasmic reticulum to nucleus signaling 2)
- IKZF1 (IKAROS family zinc finger 1)
- CRYM (crystallin mu)
- DGKQ (diacylglycerol kinase theta)
- ZNF710 (zinc finger protein 710)
- CALD1 (caldesmon 1)
- LZTR1 (leucine zipper like post translational regulator 1)
- CRYAB (crystallin alpha B)
- FGL1 (fibrinogen like 1)
- SPN (sialophorin)
- ZNF451 (zinc finger protein 451)
- CAPRIN2 (caprin family member 2)
- RPAP1 (RNA polymerase II associated protein 1)
- ARHGEF17 (Rho guanine nucleotide exchange factor 17)
- PHF20 (PHD finger protein 20)
- LCMT2 (leucine carboxyl methyltransferase 2)
- SLC6A16 (solute carrier family 6 member 16)
- FSCN3 (fascin actin-bundling protein 3)
- IL12RB1 (interleukin 12 receptor subunit beta 1)
- SYT12 (synaptotagmin 12)
- ZNF821 (zinc finger protein 821)
- FGB (fibrinogen beta chain)
- FGF12 (fibroblast growth factor 12)
- TMPRSS4 (transmembrane serine protease 4)
- ATOSB (atos homolog B)
- LIMCH1 (LIM and calponin homology domains 1)
- CLCN7 (Cl-/H+ antiporter 7)
- CRELD1 (CRELD disulfide isomerase 1)
- DIO2 (iodothyronine deiodinase 2)
- SULT1B1 (sulfotransferase family 1B member 1)
- ARSD (arylsulfatase D)
- SLC48A1 (solute carrier family 48 member 1)

Decreased expression (98):
- ABHD17B (abhydrolase domain containing 17B, depalmitoylase)
- ABTB2 (ankyrin repeat and BTB domain containing 2)
- ACTN4 (actinin alpha 4)
- AIRIM (AFG2 interacting ribosome maturation factor)
- ANKS1A (ankyrin repeat and sterile alpha motif domain containing 1A)
- ANKZF1 (ankyrin repeat and zinc finger peptidyl tRNA hydrolase 1)
- ARHGAP10 (Rho GTPase activating protein 10)
- ARHGEF16 (Rho guanine nucleotide exchange factor 16)
- ARHGEF5 (Rho guanine nucleotide exchange factor 5)
- ARID3A (AT-rich interaction domain 3A)
- ASB9 (ankyrin repeat and SOCS box containing 9)
- ATAD5 (ATPase family AAA domain containing 5)
- B3GNT2 (UDP-GlcNAc:betaGal beta-1,3-N-acetylglucosaminyltransferase 2)
- B4GALNT1 (beta-1,4-N-acetyl-galactosaminyltransferase 1)
- BEX4 (brain expressed X-linked 4)
- BRAF (B-Raf proto-oncogene, serine/threonine kinase)
- C10orf88 (chromosome 10 open reading frame 88)
- C21orf91 (chromosome 21 open reading frame 91)
- CDKL3 (cyclin dependent kinase like 3)
- CHPF (chondroitin polymerizing factor)
- CLDN15 (claudin 15)
- CLN6 (CLN6 transmembrane ER protein)
- CLSPN (claspin)
- CORO2A (coronin 2A)
- DCAF17 (DDB1 and CUL4 associated factor 17)
- DENND4A (DENN domain containing 4A)
- DSCAM (DS cell adhesion molecule)
- DYNC2I1 (dynein 2 intermediate chain 1)
- F3 (coagulation factor III, tissue factor)
- FAM169A (family with sequence similarity 169 member A)
- FAM86C1P (family with sequence similarity 86 member C1, pseudogene)
- FZD2 (frizzled class receptor 2)
- GATB (glutamyl-tRNA amidotransferase subunit B)
- GJA1 (gap junction protein alpha 1)
- GNL3LP1 (G protein nucleolar 3 like pseudogene 1)
- IL17RA (interleukin 17 receptor A)
- IL4R (interleukin 4 receptor)
- IP6K1 (inositol hexakisphosphate kinase 1)
- ITGA2 (integrin subunit alpha 2)
- KIAA0753 (KIAA0753)
- KMT5A (lysine methyltransferase 5A)
- KREMEN2 (kringle containing transmembrane protein 2)
- LHX6 (LIM homeobox 6)
- LMNB1 (lamin B1)
- LRFN3 (leucine rich repeat and fibronectin type III domain containing 3)
- LRP5L (LDL receptor related protein 5 like (pseudogene))
- MAN2C1 (mannosidase alpha class 2C member 1)
- MAP3K6 (mitogen-activated protein kinase kinase kinase 6)
- MAST3 (microtubule associated serine/threonine kinase 3)
- MFSD11 (major facilitator superfamily domain containing 11)
- MFSD12 (major facilitator superfamily domain containing 12)
- MMACHC (metabolism of cobalamin associated C)
- MORC3 (MORC family CW-type zinc finger 3)
- MRPL52 (mitochondrial ribosomal protein L52)
- MUM1
- MVD (mevalonate diphosphate decarboxylase)
- MYO1E (myosin IE)
- NACA2 (nascent polypeptide associated complex subunit alpha 2)
- NDE1 (nudE neurodevelopment protein 1)
- NDUFAF7 (NADH:ubiquinone oxidoreductase complex assembly factor 7)
- NECAB3 (N-terminal EF-hand calcium binding protein 3)
- PDPR (pyruvate dehydrogenase phosphatase regulatory subunit)
- PILRB (paired immunoglobin like type 2 receptor beta)
- PLCXD1 (phosphatidylinositol specific phospholipase C X domain containing 1)
- PPIP5K2 (diphosphoinositol pentakisphosphate kinase 2)
- PPP6R3 (protein phosphatase 6 regulatory subunit 3)
- PROCR (protein C receptor)
- R3HCC1L (R3H domain and coiled-coil containing 1 like)
- RNASEH2B (ribonuclease H2 subunit B)
- SEZ6L2 (seizure related 6 homolog like 2)
- SGTA (small glutamine rich tetratricopeptide repeat co-chaperone alpha)
- SLC17A5 (solute carrier family 17 member 5)
- SLC25A22 (solute carrier family 25 member 22)
- SLC2A6 (solute carrier family 2 member 6)
- SPINK4 (serine peptidase inhibitor Kazal type 4)
- STBD1 (starch binding domain 1)
- SUPT3H (SPT3 homolog, SAGA and STAGA complex component)
- SUV39H1 (SUV39H1 histone lysine methyltransferase)
- SUZ12P1 (SUZ12 pseudogene 1)
- SYNJ2BP (synaptojanin 2 binding protein)
- TEP1 (telomerase associated protein 1)
- THBS3 (thrombospondin 3)
- TRAF6 (TNF receptor associated factor 6)
- TRMT1L (tRNA methyltransferase 1L)
- TUBA3D (tubulin alpha 3d)
- TUBG2 (tubulin gamma 2)
- TWSG1 (twisted gastrulation BMP signaling modulator 1)
- UBXN6 (UBX domain protein 6)
- URGCP (upregulator of cell proliferation)
- USB1 (U6 snRNA biogenesis phosphodiesterase 1)
- WDR18 (WD repeat domain 18)
- ZFP69B (ZFP69 zinc finger protein B)
- ZNF141 (zinc finger protein 141)
- ZNF16 (zinc finger protein 16)
- ZNF430 (zinc finger protein 430)
- ZNF443 (zinc finger protein 443)
- ZNF573 (zinc finger protein 573)
- ZNF668 (zinc finger protein 668)

Gene list: mepyramine-7223
